Organism: Mus musculus (genes given as human orthologs)
Source: Harmonizome dataset RummaGEO Gene Perturbation Signatures
Set type: gene perturbation
Association: gene-gene perturbation associations by differential expression of genes across RNA-seq samples from NCBI GEO
Measurement: gene expression by RNA-seq

Increased expression (12):
ATP7B, B4GAT1, CLASRP, GNA12, HPN, MGRN1, PCSK4, PLD6, PLIN5, RXRG, SYNGR3, TARM1

Gene list: GSE191138_2_v_0_fmo3_mouse
wt coil strain c57bl6/j liver fmo3+/+ corn oil vehicle vs ko coil strain c57bl6/j liver fmo3 / corn oil vehicle (RummaGEO, )
Study: GSE191138
Link: https://rummageo.com/term-search?q=GSE191138
